Organism: Homo sapiens
Source: Harmonizome dataset LINCS L1000 CMAP Chemical Perturbation Consensus Signatures
Set type: small molecule perturbation
Association: gene-small molecule associations by differential expression of gene following small molecule perturbation
Measurement: gene expression by L1000 assay

Increased expression (15):
FGFR4, BRWD1, RPH3AL, MAPKAPK5, PPIEL, NFATC3, ZDHHC17, BAZ1A, PKNOX2, PLCG1, LUC7L, FAM66D, VEGFD, DLGAP2, ROR1

Decreased expression (14):
RBM34 CLTC IKZF1 CDC45 CEP57 PRPF4 DIPK1A ERCC1 TK1 CNGA1 LPAR1 PNKP RAD51 TPP2

Gene list: BRD-K81921806
